BRD-K10882151_BO2 (inhibits RAD51)_H1299_6.0_h_40.0_um
Homo sapiens, Harmonizome dataset LINCS L1000 CMAP Signatures of Differentially Expressed Genes for Small Molecules

Set type: small molecule perturbation
Association: gene-small molecule associations by differential expression of gene following small molecule perturbation
Measurement: gene expression by L1000 assay

Increased expression (72):
- 1060P11.3
- AARS1 (alanyl-tRNA synthetase 1)
- ADM (adrenomedullin)
- AKR1C1 (aldo-keto reductase family 1 member C1)
- ARMCX2 (armadillo repeat containing X-linked 2)
- ATM (ATM serine/threonine kinase)
- BAG3 (BAG cochaperone 3)
- BTG2 (BTG anti-proliferation factor 2)
- CALR (calreticulin)
- CASP1 (caspase 1)
- CBS (cystathionine beta-synthase)
- CCPG1 (cell cycle progression 1)
- CD46 (CD46 molecule)
- CD55 (CD55 molecule (Cromer blood group))
- CEBPB (CCAAT enhancer binding protein beta)
- CELSR2 (cadherin EGF LAG seven-pass G-type receptor 2)
- CFB (complement factor B)
- CHAC1 (ChaC glutathione specific gamma-glutamylcyclotransferase 1)
- CHI3L1 (chitinase 3 like 1)
- CLC (Charcot-Leyden crystal galectin)
- COL1A2 (collagen type I alpha 2 chain)
- CX3CR1 (C-X3-C motif chemokine receptor 1)
- DDIT4 (DNA damage inducible transcript 4)
- DENND1B (DENN domain containing 1B)
- DOK5 (docking protein 5)
- FOLR1 (folate receptor alpha)
- GCLM (glutamate-cysteine ligase modifier subunit)
- GUSBP11 (GUSB pseudogene 11)
- H2AZ2 (H2A.Z variant histone 2)
- HBP1 (HMG-box transcription factor 1)
- HMOX1 (heme oxygenase 1)
- HSPA1A (heat shock protein family A (Hsp70) member 1A)
- HSPA6 (heat shock protein family A (Hsp70) member 6)
- IGL (immunoglobulin lambda locus)
- IGLL1 (immunoglobulin lambda like polypeptide 1)
- IGLL3P (immunoglobulin lambda like polypeptide 3, pseudogene)
- INSIG1 (insulin induced gene 1)
- JCHAIN (joining chain of multimeric IgA and IgM)
- JUP (junction plakoglobin)
- KYNU (kynureninase)
- LCN2 (lipocalin 2)
- LTBP1 (latent transforming growth factor beta binding protein 1)
- MAFB (MAF bZIP transcription factor B)
- MAGEA3 (MAGE family member A3)
- MZB1 (marginal zone B and B1 cell specific protein)
- NEAT1 (nuclear paraspeckle assembly transcript 1)
- OSBPL10 (oxysterol binding protein like 10)
- PCSK1 (proprotein convertase subtilisin/kexin type 1)
- POU2AF1 (POU class 2 homeobox associating factor 1)
- PPBP (pro-platelet basic protein)
- PSMF1 (proteasome inhibitor subunit 1)
- PTN (pleiotrophin)
- RGS3 (regulator of G protein signaling 3)
- RTN1 (reticulon 1)
- SLC7A11 (solute carrier family 7 member 11)
- SLC7A7 (solute carrier family 7 member 7)
- SNX13 (sorting nexin 13)
- SULF1 (sulfatase 1)
- TBXA2R (thromboxane A2 receptor)
- TMEM41B (transmembrane protein 41B)
- TPBG (trophoblast glycoprotein)
- TPP1 (tripeptidyl peptidase 1)
- TRD (T cell receptor delta locus)
- TRDV3 (T cell receptor delta variable 3)
- TRIB3 (tribbles pseudokinase 3)
- TXNRD1 (thioredoxin reductase 1)
- VAV3 (vav guanine nucleotide exchange factor 3)
- VEGFA (vascular endothelial growth factor A)
- WNT5A (Wnt family member 5A)
- ZFP36 (ZFP36 zinc finger CCCH-type)
- ZFP36L1 (ZFP36 like 1 zinc finger CCCH-type)
- ZNF395 (zinc finger protein 395)

Decreased expression (48):
CCND2 SORD ADRB2 S100A10 PTX3 QKI ATP1B1 DDX3Y CILP IGFBP4 F2R ARL6IP5 DDX52 F13A1 TIPARP CELF2 PTMA SPINK2 KRT7 TCF4 TSPAN5 CXCL14 PURA NAA15 ZBTB18
PALLD SFRP1 DDX21 CTSB NFIB KLF10 LRRN3 RHOBTB3 SLC27A2 IER3 LGALS1 EMP3 PLAGL1 CCNA1 FABP5 EREG TFRC NFKBIA EMP1 IGFBP1 ADD3 CDH2 SRP72
